Events Anti-Egfr Triggered Eruption GSE119376 2
Mus musculus, Enrichr library RNAseq Automatic GEO Signatures Mouse

Study: GSE119376
Set type: genes differentially expressed between conditions of a GEO RNA-seq study

Up-regulated or higher (250):
Usp6nl Gm6325 Eaf1 Zfand2a Gm43471 Rhog Crb3 Gca Spry1 Marco Gm14442 Entpd1 Fjx1 Cfp Mbnl3 Macc1 Ppp2cb Enc1 Mmrn1 Ddc Rab27b Ehd1 Ankrd13a Anxa1 Phlda2
Myadm Lin7c Eif1ad Mrgprx1 Gm5900 Rap2c Adgrg1 D130052B06Rik Heg1 Gbp2b Spopl Txndc11 Bdkrb2 Dhrs9 Defb4 Sprr2h Zswim6 Cdkn1a Capza1-ps1 Dema1 Cndp2 Dusp5 Slc3a2 Gm14305 F5
Atp11a Ier5 Ntm Tbx5 Adrm1 AI661453 Myzap Tas1r2 Slc25a24 Tagln2 Ndfip1 Actg1 Tubb2a Saxo4 Atp13a3 Nt5e Dnai7 Cyth3 Nr6a1 Ccl7 Slc18a1 Slc12a8 Cpeb2 Map3k6 Osgin1
Slc1a1 Srxn1 Nherf1 Pbp2 Ccl6 Vmn1r-ps128 Btn1a1 Aoah Vax2 Medag Fam20a Chic2 Gm12751 Fn1 Lamb1 Dusp14 Ctnna1 Gm3436 Myo1b Fnip2 Gm6641 Mroh7 Ndfip2 Hook1 Gm2026
Dcbld2 Rpl30-ps9 Psmc6 Gml2 Trim52 Lyve1 Fam177a 1700088E04Rik Arhgap1 Tpcn2 H60c Prep Snx6 Gale Mfap5 Snx16 Gpr161 Pawr Ceacam1 Gm3468 Ccn2 Gm4294 Ift70a2 Myo5a Mpp7
Stk39 Wwc1 Rps11 Ankrd1 Slc35f6 Erc1 Gm42715 Krt8 Ccl17 Ptrh1 B4galt6 BC035947 Proser2 Lrit2 Prnd Stbd1 Smad2 Pgap2 Prdm1 Tusc1 Eno1 Fam177a2 Cd226 Sh2d1b1 Gm15542
Rad23b Thop1 Spint1 Il17c Rnf224 Mark3 Gm13611 Krt42 Bambi-ps1 Cdk18 Emp1 S100a6 Cmah Plk2 Lrrc8c Cald1 Gm15267 Ier5l Cryab Tuba1c Atp6v1g1 Txnl1 GM10800 Hspa5 Rnf149
Cobll1 Lmntd1 F10 Ifrd1 Gm44511 GM10717 Gm9493 Cdyl Lrat Bag2 Spink14 Ptpn12 Sys1 Gclm Fgf1 Pacsin2 Actg-ps1 Serpine2 Gm3883 Zdhhc13 Psmc4 Dusp16 Areg 3110053B16Rik Nipa2
Lama2 Tatdn2 Syngr3 Fam237b Myo10 F2rl1 Lmna Foxf2 Shb Vipr2 Stam2 Crot Ston2 Sack1a Prkcg Serpina1e Zbtb32 Lao1 RP24-545I11.1 Hmox1 Fgf16 Mcam Gipc1 Fhl2 Rps15a-ps7
Spag9 Fscn2 B3gnt2 Dbil5 Krt18 Agtr2 Kras RP23-145I16.3 Nipal1 Gm5555 Ccl20 Btbd19 Sesn2 Itga3 Zyx Rpl34-ps1 Hopx Mrgprb8 Nrg1 Aldh1a2 Elf5 Cul1 Lactb Csrp1 Ptprz1

Down-regulated or lower (249):
Zfp658 Rasgrp3 Slc8a3 Stradb Mybpc1 Sbk3 Srcin1 Cfap57 Sgca Mansc4 Pvalb Otop3 Cacng1 Th Synpo2 Lce1l CR974586.6 Plin4 Pfkm Atp2a1 Mypn Gm12174 Ip6k3 Adipoq Tmem38b
Rtn2 Rbfox1 Trim54 Pgm2 Anxa11 Ano5 Cyp17a1 3425401B19Rik Gys1 Mn1 Myod1 Axin2 Serpina3h Macrod1 Nat8l Scara5 Tmem38a Zic4 Cyp2f2 Trdn Sel1l3 Gal3st4 Ctdsp2-ps Vegfb Tcap
Chrne Rdh9 Cdo1 Itpa-ps1 Gm2830 Pygm Katnal2 Casq1 Asb12 Misp3 Oas1f Itga7 Adprhl1 Six4 Art1 Fbxo40 Gpd1 P2rx6 Wfdc21 Npy4r Ppp1r3a Ccdc192 Nell2 Kcne3 Myh1
Extl1 Asb10 Dcaf6 Myom1 Dhrs7c Myl1 Gm26920 Ky Art3 Gm14322 Isl1 Cap2 Alpk3 Fbxl16 Zic1 Srcap Gabrb3 Sox6 Mylpf Myoz3 Padi2 Alx1 Socs7 Il11ra3 Rab27a
Eef1a2 Zic3 Rbm38 Loricrin Mybpc2 Satb1 Camk2b Atp1a2 Fbxo31 Slc47a1 Acta1 Tmem233 Cav3 Sptb Tnnt3 Pgam2 Fry Coq8a Aldh1a1 Dysf Txlnb Lrp2bp Vgll2 Ankrd23 Zfp106
Selenow Ryr1 Dpf3 Mnmip1 Jph1 Myf5 Ca14 Ndrg2 Fxr1 Kcnq5 Ca3 Amy1 Coxfa4l2 Ccdc146 Chpt1 Sdr39u1 Clcn1 Cracr2a Slc2a4 Limch1 Des Rilpl1 Zfp114 Adss1 Ldb3
Pde4dip Serpina3e-ps Tnni3k Mylk4 Gm2546 Mapt G0s2 Dgcr6 Nos1 Ldb2 Lce1a2 Asb15 Skint9 Ttn Rpl3l Bin1 Abcc9 Shank2 Kcne5 Srl Neb Golga4 Ptp4a3 Lbx1 Tmem179
Lmod2 Ugt8a Tmem52 Cmtm5 Tnni2 Xirp2 Rps11-ps5 Ppp1r1a Ccl27al Actn3 Slc6a16 Mb Peg12 Mlip Plaat3 Nefm Cmya5 Pink1 Rragd Gyg1 Shank1 Speg Kcnc1 Lce1c Snta1
Serpinf2 Ckm Scn4a Gm11478 Tmod1 Pkib Vamp5 Abcb4 Myot Dtna St8sia5 DUSP13 Mbp Drc8 Rcsd1 Ano7 Eya4 Tnnc2 Cntn1 Ppp1ccb Egf Obscn Tspan12 Serpina3i Bmp5
Gm3534 Zfp354b Tafa3 Eno3 Dnajb5 Hspb3 Lrrc2 Asb11 Mylk2 Myh2 Cnksr2 Amph Myoz2 Rpl34 Kbtbd12 Zfp641 Myoz1 P2ry4 Cacna1s Ptgds Bche Klhl38 Tpm2 Dmrt2
